BRD-K87909389_alvocidib_HME1_24_h_0.04_um
Homo sapiens, Harmonizome dataset LINCS L1000 CMAP Signatures of Differentially Expressed Genes for Small Molecules

Set type: small molecule perturbation
Association: gene-small molecule associations by differential expression of gene following small molecule perturbation
Measurement: gene expression by L1000 assay

Increased expression (102):
1060P11.3 ABCB1 ACKR3 ACTC1 AGT AIF1 ANKRD27 ARPP19 C8orf33 CALB1 CALD1 CCDC6 CCDC93 CCL20 CD163 CFD CHERP CIAPIN1 CLDN3 CPE CRABP1 CRABP2 CRYAB CTSZ CYB5A
DACH1 DACT1 DNAJB6 DNTTIP2 DSC2 EFNA1 ESR1 ETS1 F12 FBP1 FOLR1 FOXJ3 GADD45B GATA6 GGT1 GLS GMFB GRN GSTM3 HMOX1 HSPA6 HSPB8 IGFBP3 JAG1 MAFB
MAP2K3 MINDY1 NDRG1 PALLD PCP4 PEG10 PEG3 PHF20 PIK3IP1 PLEKHF2 PLIN2 PPARD PRR7 RAB11FIP1 RABGGTB RAE1 RALA RAP1GAP2 RARA RBP1 RIOK3 RNMT RPL28 RPL31 RSL1D1
S100A8 SATB2 SCG5 SERPINB2 SFRP4 SGSH SLC7A8 SMAD7 SNN SPEN SRSF11 SST STMN2 TAF1D TAGLN TICAM1 TMEM176B TMEM45A TPD52L1 TPP1 TSPAN12 TSPAN7 TWNK UTP14A WT1
YTHDF1 ZBTB18

Decreased expression (107):
- ACSL3 (acyl-CoA synthetase long chain family member 3)
- ADAM10 (ADAM metallopeptidase domain 10)
- AKAP7 (A-kinase anchoring protein 7)
- ANP32E (acidic nuclear phosphoprotein 32 family member E)
- ARHGEF12 (Rho guanine nucleotide exchange factor 12)
- ASPM (assembly factor for spindle microtubules)
- ATF5 (activating transcription factor 5)
- ATRX (ATRX chromatin remodeler)
- AURKA (aurora kinase A)
- AZGP1 (alpha-2-glycoprotein 1, zinc-binding)
- BLMH (bleomycin hydrolase)
- CAST (calpastatin)
- CBR3 (carbonyl reductase 3)
- CBX1 (chromobox 1)
- CDCA3 (cell division cycle associated 3)
- CENPE (centromere protein E)
- CEP55 (centrosomal protein 55)
- CHD9 (chromodomain helicase DNA binding protein 9)
- CHST2 (carbohydrate sulfotransferase 2)
- COL4A5 (collagen type IV alpha 5 chain)
- COL5A2 (collagen type V alpha 2 chain)
- DENND1B (DENN domain containing 1B)
- DKK1 (dickkopf Wnt signaling pathway inhibitor 1)
- DLC1 (DLC1 Rho GTPase activating protein)
- DMD (dystrophin)
- DPYSL2 (dihydropyrimidinase like 2)
- EFEMP1 (EGF-like fibulin extracellular matrix protein 1)
- EIF5A (eukaryotic translation initiation factor 5A)
- ENPP2 (ectonucleotide pyrophosphatase/phosphodiesterase 2)
- ETV5 (ETS variant transcription factor 5)
- FADS1 (fatty acid desaturase 1)
- FCER1A (Fc epsilon receptor Ia)
- FDFT1 (farnesyl-diphosphate farnesyltransferase 1)
- FKBP11 (FKBP prolyl isomerase 11)
- FZD7 (frizzled class receptor 7)
- GALE (UDP-galactose-4-epimerase)
- GAS1 (growth arrest specific 1)
- GTPBP8 (GTP binding protein 8)
- GTSE1 (G2 and S-phase expressed 1)
- HOXB2 (homeobox B2)
- HOXB7 (homeobox B7)
- HPF1 (histone PARylation factor 1)
- HPGD (15-hydroxyprostaglandin dehydrogenase)
- ID4 (inhibitor of DNA binding 4)
- IFI16 (interferon gamma inducible protein 16)
- IGHM (immunoglobulin heavy constant mu)
- IGLV2-23 (immunoglobulin lambda variable 2-23)
- ITGB4 (integrin subunit beta 4)
- ITGBL1 (integrin subunit beta like 1)
- JADE2 (jade family PHD finger 2)
- JCHAIN (joining chain of multimeric IgA and IgM)
- KDELR3 (KDEL endoplasmic reticulum protein retention receptor 3)
- KIF14 (kinesin family member 14)
- KIF20A (kinesin family member 20A)
- LOXL2 (lysyl oxidase like 2)
- LXN (latexin)
- MACF1 (microtubule actin crosslinking factor 1)
- MAGED1 (MAGE family member D1)
- MANSC1 (MANSC domain containing 1)
- MET (MET proto-oncogene, receptor tyrosine kinase)
- MKI67 (marker of proliferation Ki-67)
- MPDU1 (mannose-P-dolichol utilization defect 1)
- MSMB (microseminoprotein beta)
- MYH10 (myosin heavy chain 10)
- NIBAN1 (niban apoptosis regulator 1)
- NMI (N-myc and STAT interactor)
- NNMT (nicotinamide N-methyltransferase)
- NT5E (5'-nucleotidase ecto)
- NTS (neurotensin)
- NUSAP1 (nucleolar and spindle associated protein 1)
- OAS1 (2'-5'-oligoadenylate synthetase 1)
- OSBPL8 (oxysterol binding protein like 8)
- PAIP1 (poly(A) binding protein interacting protein 1)
- PCM1 (pericentriolar material 1)
- PLK1 (polo like kinase 1)
- PLS1 (plastin 1)
- PLSCR1 (phospholipid scramblase 1)
- POU2AF1 (POU class 2 homeobox associating factor 1)
- PRKD3 (protein kinase D3)
- PSMC2 (proteasome 26S subunit, ATPase 2)
- PURA (purine rich element binding protein A)
- RAC2 (Rac family small GTPase 2)
- RDX (radixin)
- RGS2 (regulator of G protein signaling 2)
- RRM2 (ribonucleotide reductase regulatory subunit M2)
- SFRP1 (secreted frizzled related protein 1)
- SLC26A2 (solute carrier family 26 member 2)
- SMARCA1 (SNF2 related chromatin remodeling ATPase 1)
- SMC4 (structural maintenance of chromosomes 4)
- SPARC (secreted protein acidic and cysteine rich)
- STMN1 (stathmin 1)
- TAX1BP3 (Tax1 binding protein 3)
- TCF4 (transcription factor 4)
- TESC (tescalcin)
- THBS2 (thrombospondin 2)
- TIA1 (TIA1 cytotoxic granule associated RNA binding protein)
- TMSB15A (thymosin beta 15A)
- TOP2A (DNA topoisomerase II alpha)
- TRIM29 (tripartite motif containing 29)
- TUBB (tubulin beta class I)
- TUBB4B (tubulin beta 4B class IVb)
- TXNIP (thioredoxin interacting protein)
- UCHL1 (ubiquitin C-terminal hydrolase L1)
- VCAN (versican)
- WIPF1 (WAS/WASL interacting protein family member 1)
- WNT5A (Wnt family member 5A)
- ZBTB38 (zinc finger and BTB domain containing 38)
